Gene list: Citric Acid-3000 mg/kg in Water-Rat-Liver-1d
Species: Rattus norvegicus
Database: Enrichr library DrugMatrix
Set type: genes differentially expressed in rat or human cells and tissues after a compound
Resource: https://ntp.niehs.nih.gov/drugmatrix/

Up-regulated or higher (312):
Popdc2, Cops2, Ntmt1, Slc22a18, Slc22a7, Dph3, Stx5, Gadd45gip1, Churc1, Nob1, Stbd1, Itpa, Rps17, Rbis, Rdh16, Psma6, Decr1, Selenoh, Aif1, Acadl, Comtd1, Acly, Dmap1, Tfam, Atp5po,
Ttc1, Pitpnb, Uqcrh, Zfand6, Nomo1, Psme1, Rfc1, Psenen, Park7, Npc2, Rps10, Cfap20, Smap2, Macrod1, Fahd2a, Exosc4, Tgoln2, Hnrnpm, Sars1, RGD1564906, C1qa, Hp, Apcs, Ran, Dgcr6,
Haao, Ndufb7, Tmem176a, Tgm2, Pgcka1, Abhd2, Isca2, Abcb6, Memo1, Acss2, Phpt1, Mrpl45, Gchfr, Nupr1, Ftcd, Wfdc2, Inmt, Rps5, Mif, Acads, Rps20, Mrps35, C2, Atp5f1a, Tob2,
Psmd13, Rpl32, Sdc2, Map2k5, Babam2, Psmc2, Fcna, Eef1b2, Alkbh3, Lamtor4, RGD1565157, Gstp1, St3gal6, Pfdn1, Apoa5, Ndufs7, Serpina3c, Ttc13, Uqcc2, Tyrobp, Yipf1, Psmb7, Asb8, Slc22a1, Hspa5,
As3mt, Yars1, Alad, Gsta2, Pts, Aspg, Mvd, Gars1, Fam162a, Ppcs, Lhpp, Amfr, Timm13, Fth1, Eif4ebp1, HSD3B, Gcgr, Tspan31, Rpsa, Tmem214, Eef2, Rps11, Rnaset2, Pemt, Adora3,
Cops6, Urah, Atg101, Cope, Lrrc42, Ndufs6, Samm50, Atp5mf, Pmpca, Son, Eif2s1, Csad, Mvk, Pdcd2, Psma4, Proc, Adsl, Cox7a2l, Pxmp2, Cyp2c6, Atp13a1, Ndufa5, Arpin, Ldhd, Fetub,
Khk, Cox14, S100a4, Use1, Pc, Serpina10, Lipc, Cox19, Mbl1, Hmga2, Smad5, C1qb, Rpl12, C3, Cd74, Clpp, RGD1561181, Psmb4, Rab17, Mrpl27, Mrpl28, Coq3, Rbp1, Laptm4b, F10,
Fbxw5, Cdip1, Psma5, Rpl21, Fuca1, C1qc, Lamp1, Fbxo9, Rps15, Clta, Ip6k1, Chchd3, Dusp11, Fcgrt, Sod1, Mpst, Agt, Osgin1, Os9, Sert1, Naxe, Spp2, Ctsf, Dnajc15, Tcp1,
Mrps23, C13h1orf115, Pet100, Ppie, Gstt1, Pcolce, Depp1, Bud31, Rps3a, Nop53, Mrpl43, Rnase4, Rpl6, Acaa1b, Rps7-ps20, Eif3h, Ephx2, Sdf4, Timm10, Tacr1, Rps8, Stard10, Larp4b, Mrps33, Mpnd,
Clk4, RGD1563521, Rpl29, Hrg, Abat, Naxd, Eif3g, Wbp1l, Gbe1, Ndufv2, Rps6, Tagln2, Nr1h3, Apoa1, Cyp7a1, Dnpep, Cops4, Rpl35a, Glod5, Exosc5, Tmem256, Psmc4, Akr1a1, Tsku, Upb1,
Pop5, Grhpr, Nfib, Nme2, Prodh2, Hccs, Hsd17b10, Psmd4, Itih4, Atp1b1, Mtdh, Pbld1, Trappc6a, Gnmt, Fads2, Etfb, S100a16, Pck1, Gpat4, Ndufb8, Itih3, Pmvk, Glrx3, Atp5f1c, Ndufa3,
Ubxn6, Ppdpf, Cars1, Sult1a1, Cisd3, Tbca, Vim, Irak1, Ctsl, Akr7a3, Tmed9, Jtb, Tmem147, Cavin3, Mrpl30, Mat1a, Mterf4, Sgta, Plbd2, Fasn, Mmp14, C5h1orf50, Mtarc2, Asgr1, Pecr,
Tmem150a, Msrb1, Ncln, Aopep, Diaph1, Mrpl16, Hexa, Urod, Akap17a, Tmem97, Usp3, Rps19

Down-regulated or lower (288):
Lamtor1, Fbp1, Cyp3a18, Uso1, Atp5mc2, Cmbl, Enpp2, Sult2a1, Acox1, Rnls, Hadhb, Znrf1, Fads1, Mtch2, Rrp7a, Fabp7, Hacd2, Pgrmc1, Golga7, Comt, Katnbl1, Sccpdh, Cstb, Orm1, Selenof,
Bet1, Nedd4, Ibsp, Txnip, Rarres2, Mrps5, Rida, Ppif, Pon1, Ghdc, Alb, LOC685548, Vdac3, Serpini2, Slco2b1, Serpina3n, Tmem205, Hadh, Cfi, Cox5a, Abhd8, Shmt2, Hsd17b6, Cyp2e1, Cops9,
Mpc1, Akr1d1, Rheb, Baat, Pon2, Tln2, Msmo1, Pabir1, Ndufb10, Asic3, Rmnd5a, Maob, Retsat, Srsf5, Sparc, Pcbp1, Ivns1abp, Pole4, Suclg1, Tspan12, Nsdhl, Dio1, Lcat, Swi5, Ccdc47,
Pdia4, Sypl1, Cdo1, Lamp2, Serp1, Apoc1, Apoa2, Cyp1a2, Slc2a2, Plg, Stac3, Gdi2, Ppa1, Cd302, Kynu, Sqor, Nnt, Rbm39, Prkd3, Vtn, Uox, Sigmar1, Tpt1, Txn1, Pigr,
Vegfa, Slc37a4, Ndufb11, Ttn, Auh, Fyttd1, Acaa2, Sub1, Otc, Bkgd, Hibadh, Acsl4, Lamtor2, Ddc, Copa, Tmed2, Pttg1ip, Pah, Cmpk1, Mrpl53, Hspe1, Aldh3a2, Mrfap1, Osbpl9, Sod2,
Gnpnat1, Amacr, Srd5a1, Dpyd, G0s2, Ces1c, Ppp2r1b, Cyb5a, Gamt, Slc38a3, Marchf6, Creg1, Nme1, Kcna2, Ebp, Gjb1, Prdx1, Acsl1, Mal2, Ca3, Slco1a1, Cisd1, Tmed7, Serping1, Hprt1,
Sdcbp, Perp, Ugt2b15, Serpind1, Vkorc1, Spcs3, Gstm1, Gsta3, Cyp2a2, LOC120101643, Psma1, Ctsc, Hacl1, Glul, Cept1, Ppp1cc, Dek, Abhd14b, Hsbp1, SULT1C1, Nipsnap1, Cyp51, Rnf5, Ceacam9, Clp1, Hnrnpk,
Tsc22d1, Slc10a1, Trnt1, Mcee, Tm4sf4, Stt3b, Nfe2l2, Atp6ap2, Selenop, Pgk1, Calm2, Apoe, Timm23, Cp, Zfp36l1, Cyp2c22, Sult1e1, Manf, Phb2, Nit2, Ubqln1, Havcr1, Higd2a, Ppp1cb, Ephx1,
Smim14, Insig2, Tm9sf2, Hao2, Cxxc5, Cycs, Pdia3, Eci3, Slc19a2, Snx3, Ppp1r3c, Bcap31, Tram1, Rpl39, C4bpa, Vamp4, Coa5, Avpr1a, Aldh6a1, Atp5pb, Pnp, Bri3, Ammecr1l, Aadac, Ei24,
Cltc, Dstn, Slc66a2, Serpina3m, Bckdhb, Cdc42, Akr1c14, Scp2, Kdelr2, Cpb2, Bsg, Pnrc2, P4hb, Ipo7, Mgst1, Gnb1, Psmb3, RGD1565889, Azgp1, Rhot1, Itm2c, Npm1, Pgap6, Id3, Rpl10,
Fndc3a, Tfrc, Gc, Enpep, Uqcrc2, Nek7, Stradb, Ak3, Echs1, Ythdf3, Vps51, C4bpb, Slc27a2, Ldha, Adi1, Esd, Cuta, Canx, Nipsnap3a, Vps29, Psmb10, Fgb, Adtrp, Cth, Dhtkd1,
Abi1, Cyp2c11, Prdx4, Cyp3a23-3a1, Acadm, Sec11a, Gfm1, Srsf11, Sc5d, Wbp2, Myh9, Atp5mc3
